# CPC014 A549 24H-BRD-U25771771-10.0

Organism: Homo sapiens
Source: Enrichr library LINCS L1000 Chem Pert
Set type: genes differentially expressed after treatment with a drug or compound
Resource: https://clue.io/

Up-regulated or higher (101):
- ARID1A (AT-rich interaction domain 1A)
- ARHGAP28 (Rho GTPase activating protein 28)
- ASTN2 (astrotactin 2)
- STK10 (serine/threonine kinase 10)
- HSPA1L (heat shock protein family A (Hsp70) member 1 like)
- PTK2B (protein tyrosine kinase 2 beta)
- CASP6 (caspase 6)
- IFNGR1 (interferon gamma receptor 1)
- AICDA (activation induced cytidine deaminase)
- BATF (basic leucine zipper ATF-like transcription factor)
- EDNRA (endothelin receptor type A)
- CUL5 (cullin 5)
- HNRNPA3 (heterogeneous nuclear ribonucleoprotein A3)
- HMGXB4 (HMG-box containing 4)
- ANK1 (ankyrin 1)
- DPY19L4 (dpy-19 like 4)
- APOE (apolipoprotein E)
- TENT4A (terminal nucleotidyltransferase 4A)
- FAM135A (family with sequence similarity 135 member A)
- CD4 (CD4 molecule)
- FRS2 (fibroblast growth factor receptor substrate 2)
- CHRDL1 (chordin like 1)
- CA12 (carbonic anhydrase 12)
- FSHB (follicle stimulating hormone subunit beta)
- CIZ1 (CDKN1A interacting zinc finger protein 1)
- SUGCT (succinyl-CoA:glutarate-CoA transferase)
- GUCY1B2 (guanylate cyclase 1 soluble subunit beta 2 (pseudogene))
- ETV2 (ETS variant transcription factor 2)
- GSDME (gasdermin E)
- DSTNP2 (DSTN pseudogene 2)
- ETHE1 (ETHE1 persulfide dioxygenase)
- ITGB5 (integrin subunit beta 5)
- ASCL1 (achaete-scute family bHLH transcription factor 1)
- ICAM3 (intercellular adhesion molecule 3)
- MSH6 (mutS homolog 6)
- TP53BP1 (tumor protein p53 binding protein 1)
- NOTCH1 (notch receptor 1)
- ASAP3 (ArfGAP with SH3 domain, ankyrin repeat and PH domain 3)
- DHRS12 (dehydrogenase/reductase 12)
- PKP3 (plakophilin 3)
- ALDH1A3 (aldehyde dehydrogenase 1 family member A3)
- KIAA0753 (KIAA0753)
- SLC25A46 (solute carrier family 25 member 46)
- GART (phosphoribosylglycinamide formyltransferase, phosphoribosylglycinamide synthetase, phosphoribosylaminoimidazole synthetase)
- CDS2 (CDP-diacylglycerol synthase 2)
- DTL (denticleless E3 ubiquitin protein ligase adapter)
- SRSF11 (serine and arginine rich splicing factor 11)
- NAXD (NAD(P)HX dehydratase)
- RASGRF1 (Ras protein specific guanine nucleotide releasing factor 1)
- GHR (growth hormone receptor)
- CRISP1 (cysteine rich secretory protein 1)
- CYB5B (cytochrome b5 type B)
- CDC14A (cell division cycle 14A)
- ATN1 (atrophin 1)
- PPIA (peptidylprolyl isomerase A)
- FASTKD2 (FASTK mitochondrial RNA regulator 2)
- TCTA (T cell leukemia translocation altered)
- MTF2 (metal response element binding transcription factor 2)
- CREBBP (CREB binding lysine acetyltransferase)
- ZXDB (zinc finger X-linked duplicated B)
- AMOT (angiomotin)
- EP400 (E1A binding protein p400)
- SBSPON (somatomedin B and thrombospondin type 1 domain containing)
- EDEM1 (ER degradation enhancing alpha-mannosidase like protein 1)
- PLS1 (plastin 1)
- EPRS1 (glutamyl-prolyl-tRNA synthetase 1)
- GNB5 (G protein subunit beta 5)
- CDO1 (cysteine dioxygenase type 1)
- GUCY1B1 (guanylate cyclase 1 soluble subunit beta 1)
- GAR1 (GAR1 ribonucleoprotein)
- RTN3 (reticulon 3)
- CEP164 (centrosomal protein 164)
- SHB (SH2 domain containing adaptor protein B)
- HUS1 (HUS1 checkpoint clamp component)
- CACNA1D (calcium voltage-gated channel subunit alpha1 D)
- DEXI (Dexi homolog)
- HTR3A (5-hydroxytryptamine receptor 3A)
- CLEC1B (C-type lectin domain family 1 member B)
- IFT122 (intraflagellar transport 122)
- CDK4 (cyclin dependent kinase 4)
- ADAM20 (ADAM metallopeptidase domain 20)
- CFAP45 (cilia and flagella associated protein 45)
- CLTA (clathrin light chain A)
- CBLL1 (Cbl proto-oncogene like 1)
- LILRB3 (leukocyte immunoglobulin like receptor B3)
- NIPSNAP1 (nipsnap homolog 1)
- ELP4 (elongator acetyltransferase complex subunit 4)
- MTMR7 (myotubularin related protein 7)
- ABL1 (ABL proto-oncogene 1, non-receptor tyrosine kinase)
- DPT (dermatopontin)
- DSG2 (desmoglein 2)
- EDA (ectodysplasin A)
- VWA7 (von Willebrand factor A domain containing 7)
- ITGB4 (integrin subunit beta 4)
- PAQR5 (progestin and adipoQ receptor family member 5)
- PPP1R17 (protein phosphatase 1 regulatory subunit 17)
- CLASP2 (cytoplasmic linker associated protein 2)
- TRIM2 (tripartite motif containing 2)
- BTF3P11 (basic transcription factor 3 pseudogene 11)
- INF2 (inverted formin 2)
- ACTR1A (actin related protein 1A)

Down-regulated or lower (168):
ABHD2, ACAA2, ACOT13, ACTB, ADAM3A, ADAM5, ADAMTS7, ADCY1, ADCY2, ADGRE3, ALAD, ALDH3A1, ALOX12, ALOX12B, AMD1, AMH, AMIGO2, ANKHD1, ANKLE2, ANKRD12, ANKRD27, ANXA3, ANXA5, AP1M2, AP4S1,
APAF1, APPBP2, AQP1, ARHGAP25, ARHGAP26, ARHGDIB, ARHGEF10, ARHGEF40, ARMC8, ARSB, ASB1, ATP5MJ, ATP6AP2, ATP6V1D, ATP9A, AURKA, BAD, BCAR3, BCKDK, BCL10, BCL6, BIN1, BMAL1, BRD4, BTN3A1,
C2CD2, C7, CACNA1I, CADM4, CALU, CAPN10, CASP10, CD47, CD84, CD86, CDC16, CDH18, CDKL5, CENPA, CENPS, CES3, CHKA, CIAO3, CIC, CLDN9, CLSTN1, COA1, COL4A6, COL5A1, COPZ1,
COX7C, CPA2, CYP2D6, DAXX, DBN1, DCAKD, DDX27, DEGS1, DNAJC4, DUSP3, EED, EGFR, EID1, EIF4EBP1, EIF4G1, ELMO1, ERI2, FAM153A, FAM215A, FERMT2, FGF18, FGFR2, FRAT1, FRAT2, FUBP1,
FXYD3, GABRG2, GABRR2, GAS7, GDF2, GFI1B, GK, GMIP, GMPR2, GNAS, GNB3, GORASP2, GP2, GPATCH3, GPR25, GPX7, GRK3, GSTA1, GTF2A1, GUCA2B, GUCY1A2, H2AC6, H2AC8, H2AZ2, H2BC5,
HAMP, HNRNPC, HNRNPH2, HROB, HSPG2, IGF2R, IGFALS, IL1B, IPO7, ITGB5, ITIH3, JMJD6, KAT8, KCNK15, KERA, LAGE3, LAMB4, LSR, MYL9, NALF2, NENF, OXCT1, PAFAH1B3, PHC1, PLEKHH3,
PRKCD, PSME2, PTPN21, PTPRC, RPN1, SACK1E, SATB1, SH3BP5, SMC4, SMYD3, SNHG20, STAT5B, TBC1D1, TFDP1, TRAM2, TRIB3, TRPM3, ZC2HC1C
